CRCGN015_MCF10A.WT.HP_24H:M11
Homo sapiens, Harmonizome dataset Carcinogenome Chemical Perturbation Carcinogenicity Signatures

methylhydrazine sulfate 33.6 um perturbation at 24 h in MCF10A.WT.HP (Carcinogenome)

Set type: small molecule perturbation
Association: gene-small molecule perturbation associations by differential expression of gene following small molecule perturbation
Measurement: gene expression by L1000 assay

Increased expression (5):
SPAG4, KLHL21, SNAP25, STAP2, GET1

Decreased expression (12):
- STXBP2 (syntaxin binding protein 2)
- LAP3 (leucine aminopeptidase 3)
- KIF14 (kinesin family member 14)
- CD81 (CD81 molecule)
- KDM3A (lysine demethylase 3A)
- TIMP1 (TIMP metallopeptidase inhibitor 1)
- FASTKD5 (FASTK mitochondrial RNA regulator 5)
- PIK3C2B (phosphatidylinositol-4-phosphate 3-kinase catalytic subunit type 2 beta)
- TENT4A (terminal nucleotidyltransferase 4A)
- VDAC1 (voltage dependent anion channel 1)
- CLIP2 (CAP-Gly domain containing linker protein 2)
- MTERF3 (mitochondrial transcription termination factor 3)
